# Omecamtiv-Mecarbil

Organism: Homo sapiens
Source: Enrichr library LINCS L1000 Chem Pert Consensus Sigs
Set type: genes differentially expressed after treatment with a drug or compound
Resource: https://maayanlab.cloud/sigcom-lincs/#/Download

Up-regulated or higher (243):
CDC45, MAPKBP1, THY1, CPB1, RGS5, SRSF7, MGP, DLC1, MAGEA3, EIF1AY, VDR, DMXL2, EMP2, SCGN, DMTF1, RAPGEF5, PLK2, LEF1, OBSL1, ANO1, CADM1, ZMIZ1, MYBL2, TPI1, PPP2R1B,
ODC1, WASHC5, BMP2, BST2, TSLIG3A, EPS8L2, RRS1, IRF4, BRCA1, RNF128, MAGEA1, ASPN, ACLY, CCN2, CST1, PAPSS2, SON, PRPF3, SFRP4, FBXO9, AEBP1, CBX5, IFRD2, MCTP2, RGS3,
MAGEA4, SIRT3, ADGRL2, INHBA, GOLGA8H, MMP2, LAMC2, TNNC1, HOXC10, PLCXD1, COMP, TAC1, COLEC11, TAGLN, CAPRIN2, CAVIN3, HNRNPA2B1, SLCO2A1, PNMA2, DUSP7, CCN1, NPIPA1, HOXC6, SERPINB2, BEX1,
HLA-DPB1, PLEKHM1, SFRP1, POLG2, ELN, CRCT1, ADGRF5, LAMA3, E2F2, SLC20A1, ADCY1, ACOT7, SOHLH2, RET, LGR4, CDV3, IDE, TNS1, SCG2, NKTR, POSTN, CLEC11A, HMGN3, AGRN, NUDT9,
MYH11, VCAM1, IRAK1, COL14A1, DUSP11, TBX2, PDE8A, RUVBL1, TUBB2B, FUT1, LAMB3, NOTCH2NLA, LAMP5, RRM2, TIMP3, NPIPB3, FBXW12, SFPQ, SLC35E2B, LY6E, BCAM, GAS2, EIF4G2, C7, SLC25A32,
AFF1, PIEZO2, QPRT, ZBED5, CALCB, HTRA1, UBR7, BAHCC1, NPTX2, CRISPLD2, MINK1, ACAT1, ITPR3, CCP110, RBBP8, KCNE4, LRRC15, SRM, AP2A2, MYH10, NR2F6, SCG5, PRR11, CALB1, CNMD,
MXRA5, FLRT3, PKD2, CALCA, BMI1, JCHAIN, CEACAM7, THBS2, MCOLN1, PEG10, PDGFRL, TPBG, ASCL1, IGSF3, PPT2, SLC4A4, MCM7, AURKB, CARD10, APBB2, SF1, MAGEA12, TIMCC, BICC1, FMOD,
EEF1A2, EDN1, TSPAN4, DACT1, TGFA, LMCD1, PIMREG, CRABP1, THBS1, EREG, HSPA8, CEACAM5, HIP1, PFKM, MAGEA6, PBX3, GGCT, MTMR11, TAX1BP3, SORBS3, HNRNPM, ZBTB1, SLCO3A1, TM4SF1, CCN3,
RBM26, NVL, NPY1R, ENOPH1, COL16A1, MEIS1, IGFBP5, KDM5D, HAUS7, SPAG5, POLR2L, LPCAT1, PTPRE, HNRNPD, JMJD6, PTGIS, FHOD1, UPP1, GLS, AMIGO2, SEC14L1, IFNAR2, SULF1, PAFAH1B1, CXCL14,
AKR1B1, GREM1, ADCY9, TARDBP, ICAM2, MICAL2, GAPDH, PLS3, CTSZ, HNRNPDL, PNN, CDC20, NOTCH3, BGN, GOLGA8A, CCZ1B, RBM34, ATP2A3

Down-regulated or lower (247):
ZBTB18, SOX9, GYPC, BPHL, VTCN1, CSTA, SAR1B, P2RY14, FUCA1, SLC2A5, ALDH3A1, MYBPC1, TMED3, DNAJA3, EPS8, SERPINF1, GBP2, NINJ1, MSLN, CDC14B, MYCL, RGCC, PXDC1, KCNN4, NKX3-1,
ARPP19, VWA5A, RPS5, PTGDS, PIK3IP1, CHI3L2, TPSB2, HPGDS, LGALS3, FAM171A1, RPL14, SLC2A10, ME1, GADD45A, SRC, LRIF1, P4HB, ITGA6, ARID5B, LTB, AZGP1, CEP68, SLC44A4, ELOVL5, PCNA,
DRAM1, CHMP5, MAP7, RHOB, MS4A3, SMAD1, CPS1, S100A9, PIGR, GJA1, YPEL5, PTX3, ALDH1A1, NDRG2, PLAAT1, EFNA1, JUNB, CD55, CXADR, TPD52L1, FTH1, BASP1, PDE4B, TAL1, GRB7,
SCGB1A1, SH3BGR, DDIT4, PRG2, ACYP2, CCNB1IP1, MPO, GPX1, LCN2, ZEB1, NMT2, LYRM4, BAD, ALOX5, FCGBP, GABRP, IL33, AKR1C3, NMU, CEP57, TGFBR2, SELENOP, STEAP1, SERPINB5, METRN,
GNAS, DRC9, TEX10, UGDH, KYNU, C3, BIN1, ATP6V1G1, GPRC5B, CTSH, WLS, KRT15, ANXA1, DCXR, DUOX2, GNA11, CST7, AQP4, CIAO3, PLPPR1, ACO1, GASK1B, NR1H2, FAM107A, FPR1,
MLF1, TBX3, GCLC, S100A8, RNASE1, CLU, PLPP3, CHI3L1, MECOM, TRIM29, PRKACB, S100P, RARRES1, GFAP, SERPINA3, SERPINB9, KCNJ2, SLC5A6, EFHC2, IRF6, PF4, CKS2, TMEM123, GPC3, CAPG,
AKR1C2, NUPR1, APOD, PPM1H, RAB14, GADD45G, SRGN, MCUR1, GSN, LTF, EHF, TSPAN6, MGST3, TLR4, NCOA4, SLC7A11, CD52, DEFA4, ACTN1, B4GALT5, TCN1, SNCA, F3, CD2, ADAM28,
CEACAM8, RNASET2, GMPR, CLCN3, RPL36, ATP2B1, RAD23B, SLPI, TXNIP, BCL11A, CHPT1, MSMB, ATF3, CHMP6, CYBRD1, KRT5, SPINK4, BAALC, TNFSF10, ABLIM1, OLFM4, GALNT7, RNF167, PBXIP1, TMC5,
CXCL13, DEFA6, FMO5, CYP1A1, SAT1, RAB13, TSC22D1, TPSAB1, DAB2, GDF15, STOM, ADAMDEC1, TGFBI, PLA2G2A, TMPRSS2, PLOD2, HSDL2, DHRS3, DEPP1, FYB1, ST6GAL1, PPOX, SORD, HBB, NQO2,
LMO4, SERPINB6, CXCL8, NQO1, AKR1C1, EPHB2, LOX, CAMK2G, PEA15, CHN1, WFDC2, SLC15A2, CYP4B1, SCGB1D2, TF, MAP3K5, NME4, KANK1, PDP1, TFPI, AK4, SLC22A4
